Organism: Homo sapiens
Source: Harmonizome dataset NIBR DRUG-seq U2OS MoA Box Gene Expression Profiles
Set type: drug perturbation
Association: gene-drug perturbation associations by differential expression of gene following drug perturbation
Measurement: gene expression by RNA-seq

Increased expression (24):
CST3, PPDPF, TGFB1I1, TIMM8B, TPM2, EIF5AL1, GPS2, RPS18, RPL41, HSPB1, SRP14, RPS11, LMNA, RPS15, MFGE8, RPL37A, RPS5, MYL2, PSMC3, MYDGF, NUDC, RPL27A, CUEDC2, POLR2F

Decreased expression (19):
SPC25, SLC35F5, SRP72, ENAH, RAN, TRA2B, RGS10, C11orf58, RPS8, BZW1, EIF2A, CENPW, PEBP1, SARDH, TMEM106B, EIF3F, SRSF3, EID1, MRFAP1

Set: DA-59-ZD74_0.01uM
Dose=0.01uM, Bosentan, Endothelin ETB Receptor Antagonists;Endothelin ETA Receptor Antagonists targeting EDNRA, EDNRB (Novartis, 104865)
Link: https://pubchem.ncbi.nlm.nih.gov/compound/104865
